# CPC006 PC3 24H-l-sulforophane-10.0

Organism: Homo sapiens
Source: Enrichr library LINCS L1000 Chem Pert
Set type: genes differentially expressed after treatment with a drug or compound
Resource: https://clue.io/

Up-regulated or higher (12):
ADCY2, ERAP1, APC2, ERGIC3, POLD4, LOXL1, PTK2B, SMC1A, SYNGR3, MSX1, FBXO9, BNC2

Down-regulated or lower (27):
- AFM (afamin)
- APMAP (adipocyte plasma membrane associated protein)
- ARHGAP35 (Rho GTPase activating protein 35)
- BRF2 (BRF2 general transcription factor IIIB subunit)
- C6orf62 (chromosome 6 open reading frame 62)
- CAPN9 (calpain 9)
- CCL19 (C-C motif chemokine ligand 19)
- CD163 (CD163 molecule)
- CD164 (CD164 molecule)
- CDC14B (cell division cycle 14B)
- CTSE (cathepsin E)
- EID1 (EP300 interacting inhibitor of differentiation 1)
- ENPP1 (ectonucleotide pyrophosphatase/phosphodiesterase 1)
- GPR161 (G protein-coupled receptor 161)
- HNRNPH2 (heterogeneous nuclear ribonucleoprotein H2)
- IGFALS (insulin like growth factor binding protein acid labile subunit)
- INTS3 (integrator complex subunit 3)
- ITGB4 (integrin subunit beta 4)
- MTCL1 (microtubule crosslinking factor 1)
- NPR2 (natriuretic peptide receptor 2)
- NPRL3 (NPR3 like, GATOR1 complex subunit)
- NUMA1 (nuclear mitotic apparatus protein 1)
- PIN1 (peptidylprolyl cis/trans isomerase, NIMA-interacting 1)
- SHC1 (SHC adaptor protein 1)
- SNX6 (sorting nexin 6)
- SPAG7 (sperm associated antigen 7)
- TRIM2 (tripartite motif containing 2)
